Organism: Homo sapiens
Source: Harmonizome dataset CMAP Signatures of Differentially Expressed Genes for Small Molecules
Set type: small molecule perturbation
Association: gene-small molecule associations by differential expression of gene following small molecule perturbation
Measurement: gene expression by microarray

Increased expression (99):
FOXD2 ELOA2 PPFIBP2 CNKSR2 KIF25-AS1 ARVCF CNR1 SLAMF7 RERGL NF2 RHBDD3 KAT8 COL17A1 STMN4 GLRB KYNU CHRNA3 FUS TTC38 DAGLA CCDC57 LMTK2 MMP3 PPEF1 TCL1A
GHRHR ST7L F2R ZNF185 PCK1 PDZRN3 IGFBP6 APBB2 TM4SF4 MPL SPTBN1 SPRR2B FBXW10B HTR7 XIST SMURF1 SLC15A1 SLCO4C1 EPHA1 SLC22A5 H6PD DNAJA4 IDS OSBPL7 SH3GL3
TNK1 PLPPR1 CEACAM6 TPMT A2M MYH14 BTRC GPR132 YLPM1 NEUROD1 PDLIM4 ELAVL4 XYLB DDX28 MTMR3 NPFF TMC7 SCNN1A PRSS53 SCAND2P DYRK1A TP53I11 MRPL41 NTRK3 KRT8
JCAD TRPC5 AMPH TEF BIN1 GTPBP1 L1TD1 ONECUT2 CHRM3 CLTA NXPH4 FOXG1 FBXO2 TRPC2 TRPV1 PCNX2 ATP1A3 DNAI7 GPATCH4 GABBR2 RIF1 CRTC1 IGF2BP3 GLRA1

Decreased expression (98):
- RGS13 (regulator of G protein signaling 13)
- COG4 (component of oligomeric golgi complex 4)
- SIGLEC9 (sialic acid binding Ig like lectin 9)
- CKB (creatine kinase B)
- NPFFR1 (neuropeptide FF receptor 1)
- SLC15A3 (solute carrier family 15 member 3)
- AMIGO2 (adhesion molecule with Ig like domain 2)
- CCDC9 (coiled-coil domain containing 9)
- BAG3 (BAG cochaperone 3)
- BMAL2 (basic helix-loop-helix ARNT like 2)
- TMEM242 (transmembrane protein 242)
- MINDY3 (MINDY lysine 48 deubiquitinase 3)
- ERCC4 (ERCC excision repair 4, endonuclease catalytic subunit)
- MDM4 (MDM4 regulator of p53)
- ERN2 (endoplasmic reticulum to nucleus signaling 2)
- PIM2 (Pim-2 proto-oncogene, serine/threonine kinase)
- C14orf93 (chromosome 14 open reading frame 93)
- CDR2L (cerebellar degeneration related protein 2 like)
- PRICKLE3 (prickle planar cell polarity protein 3)
- SPATS2 (spermatogenesis associated serine rich 2)
- HIRA (histone cell cycle regulator)
- KIAA0753 (KIAA0753)
- PWAR5 (Prader Willi/Angelman region RNA 5)
- WDR91 (WD repeat domain 91)
- TTLL1 (TTL family tubulin polyglutamylase complex subunit L1)
- THAP10 (THAP domain containing 10)
- GPALPP1 (GPALPP motifs containing 1)
- TRIM36 (tripartite motif containing 36)
- PCYOX1 (prenylcysteine oxidase 1)
- ZNF862 (zinc finger protein 862)
- RHBDF1 (rhomboid 5 homolog 1)
- PIGH (phosphatidylinositol glycan anchor biosynthesis class H)
- ZBTB38 (zinc finger and BTB domain containing 38)
- GK3 (glycerol kinase 3)
- PDLIM2 (PDZ and LIM domain 2)
- H2BC15 (H2B clustered histone 15)
- ARRB1 (arrestin beta 1)
- ZFYVE16 (zinc finger FYVE-type containing 16)
- NT5M (5',3'-nucleotidase, mitochondrial)
- RUSC2 (RUN and SH3 domain containing 2)
- TSPYL2 (TSPY like 2)
- FCGR1A (Fc gamma receptor Ia)
- ANKFY1 (ankyrin repeat and FYVE domain containing 1)
- ZBTB39 (zinc finger and BTB domain containing 39)
- GUSBP3 (GUSB pseudogene 3)
- MAGEF1 (MAGE family member F1)
- SCML2 (Scm polycomb group protein like 2)
- CD82 (CD82 molecule)
- STAG3L4 (STAG3 cohesin complex component like 4 (pseudogene))
- KMT5A (lysine methyltransferase 5A)
- IFIT1 (interferon induced protein with tetratricopeptide repeats 1)
- HP (haptoglobin)
- WDR76 (WD repeat domain 76)
- UNC93B1 (unc-93B1 regulator of TLR signaling)
- CUX2 (cut like homeobox 2)
- PAK1 (p21 (RAC1) activated kinase 1)
- CAMKMT (calmodulin-lysine N-methyltransferase)
- CHMP7 (charged multivesicular body protein 7)
- PDGFD (platelet derived growth factor D)
- ZNF35 (zinc finger protein 35)
- YY2 (YY2 transcription factor)
- SMUG1 (single-strand-selective monofunctional uracil-DNA glycosylase 1)
- SLC25A23 (solute carrier family 25 member 23)
- RHOH (ras homolog family member H)
- COL15A1 (collagen type XV alpha 1 chain)
- NOL12 (nucleolar protein 12)
- PHC1 (polyhomeotic homolog 1)
- CTSO (cathepsin O)
- IFIT2 (interferon induced protein with tetratricopeptide repeats 2)
- ACAD10 (acyl-CoA dehydrogenase family member 10)
- TSPAN32 (tetraspanin 32)
- VCPIP1 (valosin containing protein interacting protein 1)
- SPACA9 (sperm acrosome associated 9)
- POLL (DNA polymerase lambda)
- UPP1 (uridine phosphorylase 1)
- UPK3A (uroplakin 3A)
- MTHFD2L (methylenetetrahydrofolate dehydrogenase (NADP+ dependent) 2 like)
- ZFP37 (ZFP37 zinc finger protein)
- ZBTB10 (zinc finger and BTB domain containing 10)
- PYGB (glycogen phosphorylase B)
- OAS3 (2'-5'-oligoadenylate synthetase 3)
- HCAR3 (hydroxycarboxylic acid receptor 3)
- FJX1 (four-jointed box kinase 1)
- DCAF17 (DDB1 and CUL4 associated factor 17)
- KIF3C (kinesin family member 3C)
- ZBTB6 (zinc finger and BTB domain containing 6)
- NPIPB15 (nuclear pore complex interacting protein family member B15)
- MAP3K14 (mitogen-activated protein kinase kinase kinase 14)
- PPDPF (pancreatic progenitor cell differentiation and proliferation factor)
- POLM (DNA polymerase mu)
- GPATCH3 (G-patch domain containing 3)
- NEAT1 (nuclear paraspeckle assembly transcript 1)
- WWC3 (WWC family member 3)
- CORO7 (coronin 7)
- C11orf68 (chromosome 11 open reading frame 68)
- FCF1 (FCF1 rRNA-processing protein)
- GNA12 (G protein subunit alpha 12)
- PMP22 (peripheral myelin protein 22)

Gene list: meropenem-6141
